Set: BG-1013
Species: Homo sapiens
Database: Enrichr library LINCS L1000 Chem Pert Consensus Sigs
Set type: genes differentially expressed after treatment with a drug or compound
Resource: https://maayanlab.cloud/sigcom-lincs/#/Download

Up-regulated or higher (247):
TIMP4, PERP, RAB25, CDH1, NRCAM, HSPB1, PNN, KBTBD11, KDELR3, GPX3, SORBS3, GNG11, UBQLN2, PSMD10, TGM2, HLX, IGF2BP3, ETV1, RASIP1, CXXC4, SH3BP4, FABP5, F2R, LACTB2, HSD17B4,
TM4SF1, DEFB1, F2RL1, FOXJ1, OLFML2A, ID1, AQP3, ATP5IF1, CRABP2, GLRX, PTPN13, SDC2, MAP2K6, FAM107A, TP53I3, FZD2, TMEM14A, CD79A, HMGA1, GPM6A, AKR1C3, ZIC1, SALL1, TPBG, TBC1D31,
CST1, HNRNPA2B1, PTMS, DACH1, FGB, CTSC, SNCA, ID3, CPS1, LOX, ANXA1, ANP32A, HSPH1, STON1, COBL, DSG3, PCNA, BBOX1, GCLM, PCGF2, ZBED2, TCIM, TKT, VOPP1, SLC16A5,
MAGEF1, VGLL4, SLC1A1, LIMCH1, MLLT11, INHBA, AK1, CYFIP2, NR4A2, NQO1, APOA2, RGS1, TMEM14B, ENG, PRDX4, LAMA5, RUVBL1, RPS6KA1, EMP1, HMGB3, PALLD, HMGN3, AKR1B1, TM4SF20, PLEKHB1,
SHOX2, INHBB, MDK, DPEP1, S100A2, KRT18, TSPAN4, KRT6B, NMU, TNC, NPEPL1, LMNA, CA12, SPRR2B, RAN, APOB, SLPI, PODXL, KRT17, ASRGL1, S100A7, CDC25B, MSH6, KRT16, TOB1,
FSD1, LAPTM4B, SPA17, LEPR, ARMCX2, PRDX1, FNBP1L, TRIM29, DDIT4, ARMCX6, CRYAB, COLEC12, SMCO4, PIR, CDR2L, PCK1, DEFA5, STC1, PSMD2, CLIC5, SOX9, LGR5, ALCAM, PFN2, ZMYM2,
EPCAM, CRK, CXCR4, TUBA4A, TDG, SOSTDC1, DNPH1, FSCN1, LASP1, REG3A, TGFBI, PLS3, MLF1, RFC4, ATP9A, NEBL, PPA2, CCN2, APOA4, REG1B, HSBP1, SS18L2, EVI2A, REG1A, CSRP2,
HOXC6, PCLAF, BASP1, FUBP1, BGN, TIPARP, SIX3, CYP1B1, DDX5, TAF15, ZNF274, MAF, APOLD1, ALDH2, MAP7, KRT7, KRT8, ACAA2, SLC39A4, FOSB, ADK, RGCC, SCD5, UCP2, FOLR1,
LAMB1, NFATC1, DEFA6, EFEMP1, ANOS1, CST4, AFP, IGFBP6, TPPP3, CXCL8, SLCO4A1, SIK1, ENO1, DSC3, FCGBP, SLC7A11, TARBP1, TRPS1, HMOX1, CXADR, OPHN1, CD36, PHYH, IVNS1ABP, PASK,
MSN, ATP1B3, NES, TMEM243, ITGB4, HEBP1, CLDN5, MYOF, HNRNPH2, ARGLU1, ALDH3B1, VWF, TFRC, S100A11, ACKR3, ABCB6, SLC2A3, RBM3, ALDOB, RELN, CEMIP, MDFIC

Down-regulated or lower (244):
GPRASP1, PIP5K1B, IFIT5, CDIPT, GZMB, CAPN3, NDN, PQBP1, FAXDC2, KIF3A, SNX7, SLC6A8, GMPR, ESR1, SCG5, AZGP1, PARM1, BCL2A1, LIN37, TLE4, SOBP, DNAJA3, TBCB, OGN, TPSB2,
CCK, PLN, CDC34, ARL6IP1, SPTBN1, ADD3, AVEN, DUSP5, TSPAN7, NDUFS7, SERPINF1, RNF187, TMEM147, DUSP3, STAR, GUCY1B1, LTB, GPI, SPINK1, NKX2-2, ARHGAP26, TGFBR3, WT1, CNOT8, KDM3A,
LTF, HSD17B1, RRAGD, VAT1, NR2F2, ITM2A, S100P, RETREG3, ANKRD27, MKRN1, GNA11, TPSAB1, GCC2, IMP3, GPNMB, SLC35E3, RAB5B, STK10, CILP, CRISP3, CXCL11, KCMF1, PIK3CA, SUSD4, NOP16,
ZNF593, NRN1, UGDH, OSR2, MRPS12, RGS4, RSAD2, ISLR, TRH, SLC16A1, SERPINA5, MKNK2, KLF11, SERINC5, CEACAM1, CAPNS1, GAS7, PLXNC1, SMCHD1, MYBL1, G0S2, ACAT2, GPM6B, CPE, ISCU,
MERTK, CCNG2, BIRC3, POLR3K, TBC1D9, MOXD1, SAMD4A, P2RY14, JAK2, MXRA7, PAM16, POLR2I, PYGB, SCUBE2, TNFAIP6, MCOLN1, CXCL13, RGS17, DEPP1, PIP4K2C, CAMK2N1, KLF3, IRF1, NFKBIB, HAUS3,
PEG3, NPY1R, PPP1R3C, ME2, IDS, TMEM70, SEMA4C, CCL20, DKK1, RAB15, CEACAM6, POLRMT, COX6B1, ENDOD1, KIF2A, ATG14, TBX3, NKX3-1, INSIG1, GCH1, INSR, APOBEC3G, ENPP1, PSMD8, SELE,
GREB1, CAST, MMP7, NOSIP, PDGFRL, TCEAL2, NAGPA, DDX24, TRIB2, SLC24A3, PTGDS, SUV39H1, THBS4, EIF2AK3, GZMA, SPRED2, MAPK1, CDC25A, CANT1, GSTM3, DPT, FXYD3, UQCRQ, MXI1, RPS6KA5,
SLC35D1, RHOB, INPP4A, VCAM1, EIF5, SOD2, SCML1, COQ8A, CPD, ILK, ANXA10, SV2B, CSF2RB, TSPYL5, RAP1GAP2, STUB1, RELB, HLA-DQA1, SLC61A1, PPM1H, XPO7, CXCL10, NPRL2, RBP1, KLHDC2,
WDR1, NTAN1, SH3GLB1, IFIT2, ATP6V1D, DHRS2, UQCR11, OAT, GRPEL1, SERHL2, LYZ, RETREG2, PRSS3, GNE, UBA2, GLUL, EIF3G, MT1HL1, SRPRA, HK2, MARF1, SPARCL1, MSMB, MT1G, MICAL2,
A2M, SCGB2A2, ALDH1A2, GSPT2, IGF1, SLC6A15, RIF1, EIF3K, NCK1, PRKCB, PLAT, UBA6, EMP3, FLRT2, KAT6B, GFRA1, CCL5, NPTXR, COL15A1
